# ORG-9768

Organism: Homo sapiens
Source: Enrichr library LINCS L1000 Chem Pert Consensus Sigs
Set type: genes differentially expressed after treatment with a drug or compound
Resource: https://maayanlab.cloud/sigcom-lincs/#/Download

Up-regulated or higher (245):
ABCB1, ACTA2, ACTB, ACYP2, ADD3, AGTR1, AK4, AKAP7, ALCAM, ALDH6A1, AMACR, ANXA1, AQP4, AQP9, ARL6IP5, ARPC5, ARRB2, ATP1A1, ATP8A1, AUTS2, AZIN1, B4GALT6, BCAT1, BPI, BRD2,
C5AR1, CADM1, CAPRIN1, CAPZB, CASP2, CCL18, CCL5, CCNF, CCNG1, CD302, CD52, CD59, CDC50A, CDH2, CDH3, CEACAM1, CEACAM8, CENPF, CENPU, CEP57, CFLAR, CIAO3, CLC, CLDN8, CNIH3,
CNR1, CREB3L2, CRYBG1, CSF3R, CSGALNACT1, CST7, CTSS, CXCL2, CXCL3, CXCL8, CYBB, CYP1B1, CYTL1, DACH1, DAXX, DAZAP2, DDX3Y, DDX42, DHFR, DIRAS3, DLST, DNAJC9, DPYD, DSTN, E2F2,
EIF1AY, EIF4B, EIF5A, ELF5, ENC1, ERAP2, EREG, F13A1, F8, FAM171A1, FAR2, FCN1, FOSB, FOXC1, FYB1, GABRP, GALNT3, GANAB, GCA, GGH, GLIPR1, GNAQ, GNAS, GPR171, GREB1,
GRIA2, GSTO1, GZMB, GZMH, HEBP1, HERC5, HS3ST1, IFI16, IFITM1, IGFBP5, IQGAP2, ITGB3, IVNS1ABP, KDM3A, KDM5D, KHDRBS3, KIF11, KIF20A, KIFC1, KLK11, KLRC3, KRCC1, LAMP3, LGR5, LMO4,
LPAR6, LTA4H, LTF, MARF1, MBD2, MDFIC, MELK, MERTK, MFF, MFSD6, MGAM, MMP8, MNDA, MPO, MS4A3, MXI1, MYB, MYBL1, MYLK, NCOA1, NFIB, NKX3-1, NPC2, NPR3, NR1D2,
NRGN, NUDT21, OLFM4, PABPC3, PADI2, PAGE4, PAK1, PARM1, PCNA, PDAP1, PDE4B, PDIA3, PEG3, PF4, PGAM1, PHLPP1, PLCB3, PLCB4, PPA2, PPBP, PPP3CB, PRKACB, PRKCA, PRKCH, PRKCQ,
PRKDC, PRTN3, PSAP, PSRC1, PSTPIP2, PTN, PTP4A1, RAB11FIP1, RAB27A, RAD23B, RANBP9, RARRES1, RASA4, RASGRP1, RCBTB2, REPS2, RNF167, RPS4Y1, RRS1, RTN3, S100A10, SELENOP, SELL, SEPHS1, SERP1,
SERPINB6, SIRPA, SLC16A4, SLC1A4, SLC26A2, SLC47A1, SLC4A4, SMAD1, SMARCA2, SNAP25, SORBS1, SORBS2, SORL1, SPARC, SPP1, SPTSSA, SRI, SRSF5, ST14, STAP2, TAF15, TAL1, TARBP1, TBX3, TCAF1,
TESMIN, TKT, TLE4, TLK1, TLR4, TMBIM6, TNFSF10, TNIK, TOMM20, TPX2, TREM1, TSPAN5, TTK, TYMS, USP9Y, VCAN, WIPF1, WNT5A, YPEL5, ZBTB38

Down-regulated or lower (247):
ABCC10, ACKR3, ADARB1, ADGRF5, ADGRG6, ADIRF, ADRM1, AEBP1, AHNAK2, AKR1B1, AKR1C1, AKR1C2, AMIGO2, ANGPTL2, ANXA10, ANXA4, APBB2, APOD, AQP3, ARHGAP29, ARNT2, ASL, ASPN, ASS1, ATP2A3,
BGN, BIRC3, BLVRB, C2, C2CD5, C3, CAPN1, CARMIL1, CBS, CCL11, CD19, CD40, CD55, CD79A, CDKN1C, CFB, CFD, CHAC1, CHORDC1, CILP, CLEC3B, CLTB, CNPY3, COL6A1, COL6A3,
CPE, CRISPLD2, CTH, CTSA, CTSH, CTSK, CXCL14, CXCL9, CYP26B1, CYP4B1, DCHS1, DCN, DDR2, DDX39A, DHCR24, DKK1, DNAJA3, DOCK9, ECM1, EHD2, ELN, EMP2, EPHA2, ETS2, EXT1,
FADS3, FASN, FBLN1, FBXL12, FGA, FGB, FILIP1L, FKBP9, FRZB, FST, FUT1, FXYD2, GAL, GCH1, GCNT3, GDPD3, GLT8D2, GPX3, GSTM3, GUSB, HGS, HMGCS1, HPGD, HSD17B2, HSPB6,
HSPB8, ICAM2, ID1, IER5, IFRD2, IL15RA, INHBB, IPO13, IRF8, IRS1, ISLR, JPT1, JUP, KLC2, KRT19, KRT7, KYNU, L1CAM, LAMA2, LAMA3, LAMA5, LAMB3, LGALS3BP, LPAR2, LPCAT1,
LRP8, LRRC15, LSS, LY6E, LYPD3, MAGEA1, MAGEA12, MAGEA3, MAGEA6, MEST, METTL17, MFAP2, MFAP4, MFAP5, MGLL, MMP2, MOCOS, MSRB1, MT1E, MT1F, MT1G, MT1X, MTCL1, MTRR, MUC5B,
MX2, MXRA8, MYH10, NADK, NAV3, NID2, NIT1, NNMT, NOL11, NUP85, NVL, NXN, OLFML3, OSBPL3, OSR2, PAPSS2, PDGFD, PDGFRA, PDGFRL, PEG10, PFKL, PFKM, PFN2, PLAAT3, PLEKHA5,
PLEKHM1, PLIN2, PMP22, POLG2, POLR2I, POU2AF1, PPL, PPP1R3C, PRELP, PSMF1, PUDP, PXDN, RARRES2, RASIP1, REX1BD, RFTN1, RGS16, RHOF, RND3, RTN2, S100A14, SAMD4A, SCGB1D2, SCGB2A1, SCNN1A,
SCPEP1, SDC1, SEMA3F, SERPINB5, SERPINF1, SFN, SGCE, SHOX2, SLC12A7, SLC20A1, SLC25A1, SLCO4A1, SLIT2, SLPI, SNAI2, SNAP29, SOCS1, SPG7, SPINK1, SPON2, SPRY1, SPRY4, SRM, STS, SVEP1,
SWAP70, SYNGR2, TAX1BP3, TFF1, TFRC, TGDS, THBS2, TM4SF4, TMC6, TMEM45A, TMT1A, TPPP3, TPSAB1, TPSB2, TRIM29, TTN, TXNDC9, TXNRD1, UCP2, WSB1, ZEB1, ZFPM2
